# CPC013 HCC515 6H-BRD-A96272097-10.0

Organism: Homo sapiens
Source: Enrichr library LINCS L1000 Chem Pert
Set type: genes differentially expressed after treatment with a drug or compound
Resource: https://clue.io/

Up-regulated or higher (63):
- CALM1 (calmodulin 1)
- RC3H2 (ring finger and CCCH-type domains 2)
- APOB (apolipoprotein B)
- PMP22 (peripheral myelin protein 22)
- GBE1 (1,4-alpha-glucan branching enzyme 1)
- CD84 (CD84 molecule)
- HDC (histidine decarboxylase)
- NCR1 (natural cytotoxicity triggering receptor 1)
- CNNM3 (cyclin and CBS domain divalent metal cation transport mediator 3)
- HNRNPH2 (heterogeneous nuclear ribonucleoprotein H2)
- CYP3A43 (cytochrome P450 family 3 subfamily A member 43)
- CXCR4 (C-X-C motif chemokine receptor 4)
- EXT1 (exostosin glycosyltransferase 1)
- AAK1 (AP2 associated kinase 1)
- CDC5L (cell division cycle 5 like)
- BLNK (B cell linker)
- BEND5 (BEN domain containing 5)
- ATP6V0C (ATPase H+ transporting V0 subunit c)
- ADRA1A (adrenoceptor alpha 1A)
- ANGPT2 (angiopoietin 2)
- GREM2 (gremlin 2, DAN family BMP antagonist)
- CCNH (cyclin H)
- LRPAP1 (LDL receptor related protein associated protein 1)
- KCNJ12 (potassium inwardly rectifying channel subfamily J member 12)
- DNTTIP2 (deoxynucleotidyltransferase terminal interacting protein 2)
- ATP2A3 (ATPase sarcoplasmic/endoplasmic reticulum Ca2+ transporting 3)
- EIF1AX (eukaryotic translation initiation factor 1A X-linked)
- LILRB3 (leukocyte immunoglobulin like receptor B3)
- CDK10 (cyclin dependent kinase 10)
- AURKA (aurora kinase A)
- PTK2B (protein tyrosine kinase 2 beta)
- ATG9A (autophagy related 9A)
- APOBEC3B (apolipoprotein B mRNA editing enzyme catalytic subunit 3B)
- ERLIN2 (ER lipid raft associated 2)
- BBS4 (Bardet-Biedl syndrome 4)
- GCAT (glycine C-acetyltransferase)
- ARHGEF7 (Rho guanine nucleotide exchange factor 7)
- NXT1 (nuclear transport factor 2 like export factor 1)
- BMP7 (bone morphogenetic protein 7)
- ERG (ETS transcription factor ERG)
- AURKAIP1 (aurora kinase A interacting protein 1)
- CYP39A1 (cytochrome P450 family 39 subfamily A member 1)
- GYG2 (glycogenin 2)
- EPS8 (EGFR pathway substrate 8, signaling adaptor)
- CREB3L1 (cAMP responsive element binding protein 3 like 1)
- IGHM (immunoglobulin heavy constant mu)
- ANP32A (acidic nuclear phosphoprotein 32 family member A)
- NPBWR2 (neuropeptides B and W receptor 2)
- ADAMTS2 (ADAM metallopeptidase with thrombospondin type 1 motif 2)
- CGGBP1 (CGG triplet repeat binding protein 1)
- DHRS12 (dehydrogenase/reductase 12)
- B4GALT1 (beta-1,4-galactosyltransferase 1)
- KDSR (3-ketodihydrosphingosine reductase)
- FMO2 (flavin containing dimethylaniline monoxygenase 2)
- ARTN (artemin)
- C6orf62 (chromosome 6 open reading frame 62)
- BABAM2 (BRISC and BRCA1 A complex member 2)
- BLOC1S1 (biogenesis of lysosomal organelles complex 1 subunit 1)
- TBC1D31 (TBC1 domain family member 31)
- SNHG20 (small nucleolar RNA host gene 20)
- ERAP1 (endoplasmic reticulum aminopeptidase 1)
- APOBEC3A (apolipoprotein B mRNA editing enzyme catalytic subunit 3A)
- BAHD1 (bromo adjacent homology domain containing 1)

Down-regulated or lower (65):
ACTL7A, ADARB1, ADCK2, APMAP, ARL2BP, BEX4, BNIP3, CALU, CD3E, CD44, CDC14A, CDC14B, CDC42, CDH4, CDK16, CDKN1B, CMAS, COPS7B, CPNE6, CRK, CUL9, CXXC1, DPY19L2P2, DTNB, DUT,
EIF5A, ERG, GOLT1B, HMOX1, HUNK, HUS1, ID3, IDS, IL22RA1, IMPDH1, IPO7, ITGB5, ITSN1, KLHL26, KLK13, LHX1, LPAR2, MCTP1, MFNG, NAV2, NENF, NOX4, NPR2, NQO2, NR3C1,
NRG1, NRXN3, NTRK2, OGDH, PDE4DIP, PLP2, POLB, PTBP2, PTPRC, RGS9, SLC27A3, SYTL2, TCFL5, TES, TMEM230
